Organism: Homo sapiens
Source: Enrichr library LINCS L1000 Chem Pert
Set type: genes differentially expressed after treatment with a drug or compound
Resource: https://clue.io/

Up-regulated or higher (113):
NME3, AKR1C2, TSC22D3, TRAPPC6A, ABHD4, ID3, MATN2, HLA-E, SQSTM1, NQO1, ISG15, IGF1R, AKR1C3, CXCL14, MEIS2, FXYD3, HLA-F, PDCD4, ABCG2, CA2, TMEM45A, ADM, PYCARD, HSPB1, PTGDS,
HSPB8, NREP, IFI27, BTG1, JUP, SULT1A1, BLVRB, NUPR1, GM2A, IFNGR1, GAA, NFKBIA, LAMB2, GCLC, PLPP1, C1S, EPHA3, COL3A1, CRISPLD2, GRN, WDR6, TP53, STAT1, IGFBP3, EPHX1,
IMPA2, TRIM22, MYL9, SERPINF1, NOTCH3, SULT1A2, MGP, HOXC10, TAGLN, ALDH3A2, PDGFD, BST2, OSR2, KAZN, LGALS3BP, PIR, CREG1, CYP1B1, ZNF395, TPM2, C1R, SCPEP1, GJA1, EFEMP1, CTSD,
AKR1C1, HLA-B, CDH3, TMEM47, TMT1A, LBH, C3, CAT, AKR1B10, RGS5, IFIT1, TRIM16, RUNX1T1, DCN, SVEP1, VAT1, FBLN1, CSRP2, ARID5B, ACTA2, GPNMB, TPM1, GARRE1, CXCL12, CRYAB,
CEBPD, COL1A1, NEU1, ID4, LUM, TNFSF10, AOPEP, HMOX1, AKR1B1, PTEN, TXNRD1, RNASET2, ERBB2

Down-regulated or lower (64):
ALCAM, ANPEP, ANXA3, AREG, ARL4C, ASPH, CAPN2, CCND1, CCND2, CD55, CEP15, CSGALNACT1, CXCL1, CXCL8, CYCS, DDX3Y, DKK1, DUSP4, DUSP6, EGR1, EREG, ETV1, FOSL1, G0S2, GRB10,
IER3, IL1B, INHBA, LIF, LPXN, LRIG1, LRRC59, MAP4K4, MET, MICAL2, MMD, MMP1, MMP10, MMP12, MMP3, NRIP1, NT5E, PHLDA1, PITPNC1, PNP, PRKCB, PRSS3, PTGER3, PTGS2, SERPINA1,
SERPIND1, SLC35F2, SOX9, SPOCK1, SPON1, SPP1, SPRY2, SRGN, TFAP2B, TFPI2, TMEM158, TNNT1, UBE2E3, VCAN

Set: LJP006 HME1 24H-canertinib-0.12
